Organism: Homo sapiens
Source: Harmonizome dataset Carcinogenome Chemical Perturbation Carcinogenicity Signatures
Set type: small molecule perturbation
Association: gene-small molecule perturbation associations by differential expression of gene following small molecule perturbation
Measurement: gene expression by L1000 assay

Increased expression (32):
C2CD2, FGFR4, CCDC86, CASP7, GLI2, PTPN6, PCBD1, TNFSF10, EZH2, GHR, SPINK5, ABCF1, MMP1, C1QA, ENOSF1, SPDEF, PLEKHJ1, HOXB2, C1QB, NUP133, BAALC, PSMD10, CEBPZ, HPGD, TCTA,
RHOH, ZAP70, POP5, STAP1, ARHGEF6, MACF1, NXT2

Decreased expression (25):
CHMP4B, ATP6V0B, RPN1, UBE3C, LPGAT1, POLG2, EXOSC4, DECR1, BASP1, MAP4K4, HSPA1A, MALT1, MAPKAPK3, SQOR, XPNPEP1, SLC7A5, STUB1, NUP93, FBXO21, DDIT4, GFUS, HIF1A, UBE2C, RAD51C, EMC9

Gene set: CRCGN017_MCF10A.TP53.M_24H:O17
dichlorvos 33.79 um perturbation at 24 h in MCF10A.TP53.M (Carcinogenome)
